Organism: Homo sapiens
Source: CM4AI KOLF21J CRISPRi Gene Perturbation Atlas, Harmonizome

Up-regulated genes (286):
ADPRHL1, OR5A2, SPTY2D1, TMPRSS13, ADAM8, TK1, TTLL12, ITGA10, TDRD9, ADAT3, TMPRSS4, BTNL2, PAGE4, HPX, RAB39A, HGH1, DSG1, DIRAS3, SPINK9, ACTB, C2CD4D, GIMAP4, TMEM225B, MASTL, SCN3A,
BMP5, KIF14, PTPN20, LVRN, HNRNPUL1, PBOV1, IRF5, ATP13A4, MORC1, OR2AT4, RSPH10B2, UGT1A8, CNIH1, PCDHB4, TPTE, UCP1, C1orf210, GLCE, SYT15B, ZNF132, TUBA4A, CCR8, COL11A2, PGAM4, GJB3,
RPS19, QARS1, CBLIF, TAF9B, OR4D9, POF1B, GALNT5, FXYD3, LIPH, CHRNB3, LETMD1, ASCL2, OR2L3, RSRC1, CFAP206, PLIN1, APOBEC3H, CEP295NL, SELPLG, TP53, ASCL3, CEACAM8, IL22RA1, SHOX2, SAXO4,
UNC93A, ARHGAP33, GPR37L1, SEL1L2, NPAS4, EID2, UTP14A, RORC, DBX2, GNA15, TMPPE, ENPP6, PABPC4, DBH, TMIGD3, CYP4A22, ABHD15, OR2AG1, TIMD4, TRIM77, TMEM184A, MEOX2, YTHDF1, PAX5, GOLPH3L,
UTS2B, MIEF1, PDZRN4, IL16, C19orf84, CAPN1, ALDH1A1, CCDC13, NTSR2, MEIG1, FLII, NAT16, HLA-B, MCCC2, OPN5, SPMIP1, FER1L6, C9orf43, CKM, ADAP1, FGF9, SCRN2, CD248, FAM110D, CDK18,
THEM5, TAS2R10, RFPL2, SDSL, AANAT, ALAS2, UFSP1, NOTO, C1QTNF7, HGF, ZNRD2, MAMDC4, CENPT, DNAJC2, RGL3, ZMYND12, USH1G, PCDHB6, DIAPH2, KNG1, TNFRSF13B, PNMA8B, PODN, KRT80, SULT2B1,
OR56A3, PPP1R3G, SERPINA10, CIB3, YIPF7, PRCD, TRPV2, FBXO43, RNF17, SLC25A41, ADCY4, DRD2, KCNE2, JHY, CAMK2B, NBEAL2, NWD2, VIT, GPHA2, KLHL35, EXOC3L1, POTEF, KLHL41, MUC22, NYAP2,
NPSR1, SV2B, ANXA1, NRN1, GDA, SULT2A1, CBLN3, FAM81B, GDF10, CDC37, LILRA2, C1orf162, MUSK, PATE2, PAG1, DEFB135, RAMAC, KDM4B, CRH, ARHGEF10, CSGALNACT1, ABCF2, MRPL53, ATP10A, ABCB11,
OR8D4, NDP, MRPS18B, PCDHA3, HNRNPA1L2, JPH4, TEX29, FAM9B, PTGER3, CYP2F1, THSD1, RASAL1, KCNA6, C2orf78, FGF10, TYR, PHF24, ZNF735, C5AR1, NT5DC4, SYK, HCRT, PLEK2, MPHOSPH8, ANKRD63,
GSC, SH3TC1, ACP7, NTSR1, LIN7B, MTREX, TTLL8, F2, ASPSCR1, LY6G5C, OR2A25, EPHB3, ACRBP, SLC25A47, C2orf72, ZNF492, DECR2, COL19A1, PTGES3L, SPATA1, UBL7, CTSF, LKAAEAR1, KDM4A, PGBDF,
ZBTB16, LGALS9, OCM2, TCF23, HHEX, OR10A6, PRR29, SPTAN1, IGFBPL1, SERPINI2, CREB3L4, RNASE6, C5orf58, KCNV1, EYA4, SLC22A8, PARP16, PHLDB1, ABCC8, PGR, SLC51B, AOPEP, AQP4, TGM1, CCDC39,
OR56B1, TESK1, NDUFA10, GALNTL5, ZFP92, ZFP57, CANX, CELF6, ZNF705B, RUFY4, ALX3

Silenced gene: XYLT1
